OR10Z1 knockdown 96h A375
Homo sapiens, Enrichr library L1000 Kinase and GPCR Perturbations

Set type: genes differentially expressed after knockdown, knockout, mutation or overexpression of the named gene
Resource: https://clue.io/

Up-regulated or higher (300):
KCNK13 CDH9 FN3KRP KLF2 INTS1 MYBPC2 LTC4S DDR1 KCNQ4 TTPA HESX1 CEACAM3 XYLB HYDIN MIP C1QTNF1 FEZ2 MSL2 PMM1 KRI1 GOLGA8G KCNG2 DCAKD TASL PRR14
GPR75 EPCIP PAX8 LOC647070 SQOR INHBA KIF1A GDAP1L1 SLC9A1 ZFR2 CDH15 EHMT1 FCF1 ZNF839 POLR2J4 NRDE2 CACNA2D1 PIK3R2 MTAP SNRK KRT33B RAP1GDS1 MAPK8 PCDH1 GPATCH4
STOML1 KRTAP1-3 SMAP1 HOXB8 ZBTB32 KXD1 RALGDS DBP MAP3K10 RNF126 TTLL5 MYO6 SLC6A7 CPNE6 FGD1 DCX TANC2 C2CD2 LYRM9 PAPPA2 ZBTB7C DGCR5 AFDN LZTS1 CD22
PTPN21 GLE1 CHRM4 SLC38A7 NRP1 FEZF2 POMT1 MYH15 ZBTB7A LOC100130354 KCNH1 APEX1 CLN8 SFRP5 ADAM8 RNFT1 TSPYL2 RAB27B ABCC9 APAF1 GOLGA6A SOX1 HOXD9 GPR183 ZFPL1
MYT1L AMPD2 GAS2L1 CDK13 LMTK2 SLC26A1 ATXN3 HR ARFRP1 FRMPD1 GPR88 ANKZF1 SLC25A24 SSTR3 SCT LOC399904 AP5Z1 LOC100288594 E2F2 CKM BTN2A2 AIRE STRN TP53I11 GPR45
KMT2D DTNB F7 PRORP GAP43 PTGER1 SENP6 TDRD12 DOCK6 SYT12 AKAP8L IGF1R LSM7 RAPGEF3 CXXC4 OBSCN BAIAP3 TBCB RIMS2 PDGFA H1-1 CCDC40 LLPH NDUFA8 CCNA1
THPO CEND1 SND1-IT1 APOC4 TTLL3 HES2 VPS35L RGS3 BRSK2 KCNA4 HNF4A ANKRD12 PPP2R2B SARDH DLGAP4 HEY1 USP34 TNFRSF4 IL2RA FAM169A SATB2 H4C7 ZBTB43 ERC2 ZNF562
NDUFB8 EMP2 KCNQ2 ITGA2 SLC4A5 CFAP410 MX1 CDH20 MMP17 KANK3 HMGB3 IFIT2 TRAF6 ULBP2 FAM193B ZNF771 DRD4 WNT1 DVL1 IFNA10 EFNA2 KLF4 RDH5 MFAP3L SPART
EEF1AKMT2 PRDM5 AKAP11 MBL1P MAPRE2 FUT5 NBR2 KHDRBS3 MRPL41 TAS2R14 CEP164 CLBA1 MEAK7 CACNA1B MLL4 RPS6KA5 QTGAL MAPK4 LOC282997 TPP2 CR1 TBC1D30 KRT12 RGS14 GSC2
ARB2A EML2 WIZ CNGA3 EIF4A3 STAT4 ZNF428 LOC729799 DMWD TICAM1 TRPC2 ZMYND11 BLTP3B MTM1 GPR68 BRINP2 KMT2A CDKL5 RGS7 ADK RGS12 H2AC15 AAK1 ADAR KCNH6
SCARF1 CXCR5 CBX8 MGC12488 TRPM3 INPP4A IL1A MED9 MYO7B ASIP NPC1 ATF2 DSN1 PAX1 ARHGDIG ADRA2C DOT1L HNF1A AHSA1 REX1BD PCDHA5 CHRNE RAP2A GALK1 ZNF556
DENND6B EBLN2 CRX PRKCG APC2 ADAM17 PRMT8 IL36R ITPK1 USP6 GPR25 MEGF8 HSP90AA1 NPFF SOS2 KCNJ10 NTN3 ZFP30 LRRC31 GET3 ZMIZ2 KIF25-AS1 CDX2 MYCNOS ME2

Down-regulated or lower (300):
AAAS, ABRAXAS2, ADAM10, ADAM5, ADH7, ADPGK, ADSL, ALKBH1, ANAPC1, APOE, APOL6, APPBP2, ARAF, ARCN1, ARMCX5, ASAP3, ASCC2, ASH2L, ASIC2, ATG13, ATOSB, ATP10B, AUNIP, B4GALT3, BAG1,
BCAS2, BTN2A3P, BUB1, C11orf58, C1orf174, C3, CACYBP, CCDC134, CCDC28A, CCN3, CCNB1IP1, CCNC, CCNT2, CCT8L2, CDH18, CDK2, CDR2L, CEP41, CFAP70, CFTR, CGRRF1, CHIT1, CNTRL, COASY, COPS6,
COX10, CPA2, CPLX2, CPS1-IT1, CRYGB, CSPP1, CST8, CWF19L1, CYP1A2, CYP2A7, DDX1, DDX23, DENND1A, DGKQ, DHX34, DNAJB12, DNAJC9, DPH2, DUSP13B, E2F8, EDRF1, EEF1A1, EIF3J, ERP44, EXOC6B,
EXOSC7, EXT1, FASTK, FASTKD2, FGB, FIRRM, FOXRED2, FTSJ1, FZR1, GAS2, GATA3, GCC1, GGA2, GMPPB, GNAT1, GNAT3, GOSR2, GOT1, GPN1, GTF3C2, GTPBP4, HCFC1, HCG4B, HCRTR2, HECA,
HEXB, HGH1, HMHB1, HNF1B, HRH4, HTR6, HUS1, HUWE1, ICMT, IFNA16, IGHV5-78, ILRUN, INHA, INO80B, ITSN2, KHDC4, KIF15, KIF4A, KISS1, KYAT1, L1CAM, LARP4B, LINC00328, LINC00474, LOC100128640,
LONP1, LTA, MAP1LC3B, MAP7D3, MARS1, MBD4, METAP2, METTL13, MFGE8, MGST2, MLYCD, MMACHC, MPHOSPH10, MRPL3, MRTFA, MTIF2, MTNR1B, NDC1, NDUFA9, NDUFB3, NELFB, NELFE, NIPSNAP1, NPPB, NUFIP1,
NUP160, NUP205, NUP37, OCRL, ODR4, OPCML, OR7E24, OR7E36P, OTOR, PAFAH1B2, PANX1, PAX9, PCNA, PCYT1A, PDHB, PFKM, PGK1, PHF8, PHTF1, PIGC, PIK3C2A, PIK3R4, PKM, PLEC, PLEKHO2,
POLR2K, PPP3CB, PRB1, PRIM1, PRSS2, PSAT1, PSEN1, PSG9, PSMD5, PTGER3, PUM3, PVT1, PXN, QTRT2, R3HDM4, RAB1A, RAB26, RAD51, RAD54L, RANBP10, RCC1L, RCE1, RCL1, REEP5, RETSAT,
RHBG, RHCE, RITA1, RORB, RPAP1, RPL10A, RPL21, RPL22, RPL23A, RPL29, RPL30, RPL32, RPL34, RPL36A, RPL39, RPL41, RPL7A, RPL9, RPS10, RPS14, RPS18, RPS2, RPS20, RPS23, RPS24,
RPS4X, RPS6, RPSA, RTCB, RUSF1, SAGE1, SCARB1, SDAD1, SELENOF, SEM1, SEMA3C, SEPHS1, SERINC1, SH3TC2, SHOX, SIDT2, SIKE1, SIRPB1, SLC1A5, SLC22A14, SLC30A5, SLC38A1, SLC5A5, SLC66A1, SLC7A5,
SLFN12, SMPD1, SNRPC, SNX10, SNX3, SOCS1, SPC25, SPTLC1, SS18L2, STK11, SUOX, TAF4, TAF6L, TARBP2, TGS1, THAP11, THOC7, TIMCC, TM9SF3, TMEM109, TMEM164, TMPO, TMPRSS5, TNFRSF1A, TNNC1,
TPMT, TRPA1, TTC1, TTC12, TUBA4A, TUBA8, TUBD1, TYW2, UBXN6, ULBP1, UMPS, USP16, UTP14C, VCAN, VRK2, XPNPEP2, YME1L1, ZDHHC18, ZDHHC3, ZDHHC6, ZNF202, ZNF287, ZNF35, ZNF552, ZP2
